# CD-1530

Organism: Homo sapiens
Source: Enrichr library LINCS L1000 Chem Pert Consensus Sigs
Set type: genes differentially expressed after treatment with a drug or compound
Resource: https://maayanlab.cloud/sigcom-lincs/#/Download

Up-regulated or higher (241):
ENC1, PLAUR, CFB, JCHAIN, SSPN, EREG, CXCL2, TMT1A, SLC7A5, BHLHE40, PLAU, GTPBP2, STEAP3, MT1M, GABRP, HSPA6, LTBP3, ADCY1, IER5, LYZ, MOCOS, JUN, CCR2, STX1A, PLBD1,
PLAC8, SELENBP1, NDRG2, NET1, CXCL6, KYNU, AKAP12, NKX3-1, CXCL1, SRGN, FOSL1, HMOX1, PRKAR2B, OLFM4, ELOVL6, C7, PLA2G2A, ERAP2, TRIB3, TENT5C, IGFBP1, PGD, PTX3, MID1IP1, GSDME,
CRTC3, LXN, ZFPM2, CXCL5, CHAC1, LGALS3BP, CHST11, SORD, TRIM16, DUSP5, CXCL3, PSAT1, NOP56, G0S2, RBM34, MLPH, IGFBP4, HSPH1, CTSS, NRIP1, LUM, RHOBTB3, RIOX2, NES, PARP2,
S100P, CHI3L1, KRT18, RARRES1, PMP22, TNFAIP2, MUC5B, DHRS3, LIMCH1, ABCC3, PLAAT4, HAMP, CLCA4, TNFAIP3, RGS4, TCN1, CSF1, PDIA3, TNFSF13, RAD23B, CCNB1, C1S, CEBPG, MS4A4A, CCL20,
GOT1, ICAM1, PDGFRA, PRAME, XPOT, PCK2, GFPT2, FKBP11, TMEM176B, CD38, EIF4EBP1, KMO, CYP1B1, SLCO1B3, C3, IER3, FRZB, PIR, SLC4A4, LARP6, MAN1C1, ALDH1A3, GPX2, NCKAP1L, XBP1,
FBP1, PRKAG2, TFF1, CXCL8, PPARG, IKBKE, DDIT4, HES1, SLC17A9, ABCA8, BAG3, RTN1, EIF5, PLK2, CCL11, SMAD3, PHLDA1, SRRM2, ATF3, MYC, TNFAIP6, DDIT3, CDC20, MGP, MAT2A,
NR2F1, VNN1, GALNT12, ANXA10, HIRA, KRT7, LSM5, PHGDH, LGALS4, SLC43A3, PDE1A, TRHDE, ISL1, VCAM1, RAP1GAP, RRBP1, MMP7, ID1, CDCP1, TNFRSF17, ARHGEF2, EPB41L1, BHLHE41, ATF4, PSD3,
GCLM, DNAJB1, NT5E, TGM2, C1R, SOX9, DNAJC7, HERPUD1, LIF, CFI, PTGES, TFPI2, FTH1, SLC7A11, INHBE, RGS2, CCL2, GAP43, HMGA1, SLC3A1, TSPAN8, NNMT, CFH, SUCLG2, HSPA5,
HBB, LTF, FA2H, PLPP3, DUOX2, TMPRSS4, CBS, MUC4, NRP1, IL15RA, KRT19, ZMIZ1, A2M, APOL6, TNFAIP8, ASNS, MT1F, GDF15, PRKACB, PIM2, STMN2, KLRB1, SHMT2, CLDN7, NUPR1,
PLTP, HPCAL1, PLAT, POLR3B, CACNA1A, NFKBIA, GTPBP8, PRSS21, KRT15, CIB1, POU2AF1, HMG20B, SMOX, IL6, PPFIBP2, MTHFD2

Down-regulated or lower (246):
CD59, PPP4R1, FAM162A, CST6, SLC27A2, UBL5, NEK7, BARD1, RAP2A, SLC26A2, F2R, OXCT1, FLG, GPC4, YES1, GZMB, SCGB2A2, CALD1, ASCL1, SPRY1, SLC46A3, KRT2, LSS, NDRG1, FOXN3,
ENPP1, CCND3, KDM3A, HOPX, STK26, SELENOP, LEPROT, COX7A1, DSP, STMN1, IMPA2, EGR3, ATAD2, TSPAN13, PIEZO2, SMPDL3A, ANOS1, TMEM45A, NXN, CDSN, MYL12B, GLS, GUK1, TIPARP, SFN,
SIK1, WWTR1, SLC1A1, UBL3, GNG10, LBH, CCN2, COL11A1, CCN1, DAB2, IGF1R, PLA2G15, CKB, HMGCS1, APOD, PGK1, CD36, CLIC5, CD99, RNF11, ZNF185, SPRR1A, E2F2, IRS2, RCN2,
WBP1L, KRT1, DLX2, PGAM1, CCNG2, SC5D, TGFBR3, ERG, COL4A2, PCP4, LGALS3, FDPS, SPON1, TXNIP, SPINK2, IFT25, MME, PLPP1, BAD, KRT5, DSC1, DKK1, MSMO1, CTSV, ROBO1,
SCGB1D2, CLDND1, AQP1, GPR137B, SYBU, TGFBR2, EMP2, BNIP3, ARID5B, PRR5L, S100A7, ITGAV, NPC2, POLR1D, ATP10D, FST, ID4, MGST3, INHBB, DUSP14, TWIST1, NEDD9, DPYSL2, LIMS1, SDC2,
NDUFA8, BLCAP, SQLE, CD8A, CAV2, MERTK, GPC3, NSG1, CDIPT, TMEM50A, TNNT1, OXTR, IDI1, SPRR1B, DLD, CCNE2, SPAG16, GJA1, GAD1, TNNC1, NKX2-1, GLB1L2, FHL1, TUBA1A, TGFBI,
CLIC3, GLO1, DUSP4, COMP, RAB40B, SLC9A6, SIX1, MAP2, KRAS, STK32B, STK38L, GOLGA7, ATP6V0E1, KRT6A, ENPP2, ATP1B1, SARAF, FBN2, CEMIP2, PXDN, TXN, COL8A1, PIK3C2A, GLRX, SORL1,
CGA, FGFR3, NPIPB3, CXADR, MYH10, CSRP2, SLC47A1, ZNF395, PANK3, THBS1, PDK4, CLU, MXRA7, ZBED2, IFITM2, CRCT1, BNIP3L, DCK, APOLD1, CRIM1, SGCE, NPR3, ERG28, CYBRD1, KLK5,
LCE2B, TWSG1, CEBPD, RAB11FIP1, POLR2L, RGCC, CXCL14, GDE1, PGRMC2, FNBP1, SPRR2B, ELOVL4, CALML3, FERMT2, P4HA1, AHNAK2, RBP4, STX7, FZD6, NRN1, IVL, KLF6, CETN2, LAMP2, KRT14,
CRLF1, CRIP1, PLS3, GAS1, SPTSSA, SERPINI1, ATP6V1G1, TM7SF2, NARF, PEG10, SIRT3, CADM1, INSIG1, FOLR1, MFAP5, DSG1, CST1, HAT1, KLK7, GNAL, KRT23
